Gene list: Perindopril (erbumine)_Panc 03.27
Species: Homo sapiens
Database: Harmonizome dataset Tahoe Therapeutics Tahoe 100M Perturbation Atlas
Description: Perindopril (erbumine) perturbation in Panc 03.27 cell line (Tahoe Therapeutics)
Set type: drug perturbation
Association: gene-drug perturbation associations by differential expression of gene following drug perturbation
Measurement: gene expression by RNA-seq

Increased expression (100):
LMO7, LAMB3, EMP1, ITGA2, ANXA2, LAMA4, EZR, MYO6, INPP4B, MAML2, CLIP4, FN1, HERC4, SVIL, DSG2, IGF2BP2, SMAD3, ERBIN, MBNL2, ARHGEF28, TRIO, LDHA, RASAL2, MACF1, SAMD4A,
TM4SF1, MYO1E, LAMC2, EGFR, JMJD1C, PDLIM5, IGFBP3, ASPH, GOLGB1, ASAP1, MACC1, ZFAND3, NEDD9, CALM2, LOC102724023, DCBLD2, PATJ, SMURF2, ERRFI1, RAPGEF2, AGAP1, GPRC5A, MYOF, EHF, RAB11FIP1,
PLEKHA5, RUNX1, TBC1D8, ABL2, GULP1, FAM107B, ZBTB20, CDK6, BACE2, PLSCR1, HDAC9, MYO5B, ALCAM, CD47, PPARD, NCEH1, HIVEP2, ASAP2, ANXA1, SGMS2, DOCK9, SYNGAP1, AKAP13, SEMA3A, SLC35F3,
ITGBL1, MINDY2, CD2AP, FUT8, SLTM, KLF5, FNIP1, FGD4, ARHGAP29, WWTR1, INTS6, TNFRSF21, HNRNPU, ZSWIM6, SKAP2, F3, BRD2, BCAR3, VMP1, EHBP1, USP34, ATF3, AKT3, LIPH, UBE2H

Decreased expression (100):
- GAPDH (glyceraldehyde-3-phosphate dehydrogenase)
- RPL35A (ribosomal protein L35a)
- RPL23 (ribosomal protein L23)
- RPS6 (ribosomal protein S6)
- TMSB10 (thymosin beta 10)
- TPT1 (tumor protein, translationally-controlled 1)
- RPLP1 (ribosomal protein lateral stalk subunit P1)
- RPS19 (ribosomal protein S19)
- FOSL1 (FOS like 1, AP-1 transcription factor subunit)
- IFI27 (interferon alpha inducible protein 27)
- PTMA (prothymosin alpha)
- TOP2A (DNA topoisomerase II alpha)
- ERO1A (endoplasmic reticulum oxidoreductase 1 alpha)
- FTL (ferritin light chain)
- RPS13 (ribosomal protein S13)
- PABPC1 (poly(A) binding protein cytoplasmic 1)
- RPS8 (ribosomal protein S8)
- FTH1 (ferritin heavy chain 1)
- TSC22D2 (TSC22 domain family member 2)
- HMGA1 (high mobility group AT-hook 1)
- RPLP2 (ribosomal protein lateral stalk subunit P2)
- PARP14 (poly(ADP-ribose) polymerase family member 14)
- RPS24 (ribosomal protein S24)
- MT2A (metallothionein 2A)
- RNF19A (ring finger protein 19A, RBR E3 ubiquitin protein ligase)
- RPS23 (ribosomal protein S23)
- RPS15 (ribosomal protein S15)
- RPS14 (ribosomal protein S14)
- RACK1 (receptor for activated C kinase 1)
- RPS12 (ribosomal protein S12)
- PPDPF (pancreatic progenitor cell differentiation and proliferation factor)
- RPL36A (ribosomal protein L36a)
- RPL34 (ribosomal protein L34)
- RPL36 (ribosomal protein L36)
- RPL31 (ribosomal protein L31)
- NUCKS1 (nuclear casein kinase and cyclin dependent kinase substrate 1)
- RPS25 (ribosomal protein S25)
- RPL35 (ribosomal protein L35)
- VIM (vimentin)
- RPS21 (ribosomal protein S21)
- HSP90AB1 (heat shock protein 90 alpha family class B member 1)
- CCNL1 (cyclin L1)
- PDE8A (phosphodiesterase 8A)
- S100A10 (S100 calcium binding protein A10)
- RBPJ (recombination signal binding protein for immunoglobulin kappa J region)
- BIRC3 (baculoviral IAP repeat containing 3)
- S100A6 (S100 calcium binding protein A6)
- RPL28 (ribosomal protein L28)
- SMC4 (structural maintenance of chromosomes 4)
- RPS27 (ribosomal protein S27)
- HLA-B (major histocompatibility complex, class I, B)
- RPL12 (ribosomal protein L12)
- RPL19 (ribosomal protein L19)
- COXFA4L3 (cytochrome c oxidase associated subunit FA4L3)
- RPS17 (ribosomal protein S17)
- HSP90B1 (heat shock protein 90 beta family member 1)
- HLA-A (major histocompatibility complex, class I, A)
- RPL32 (ribosomal protein L32)
- RPS5 (ribosomal protein S5)
- TMEM123 (transmembrane protein 123)
- HIF1A (hypoxia inducible factor 1 subunit alpha)
- WWC1 (WW and C2 domain containing 1)
- RPL9 (ribosomal protein L9)
- EGR1 (early growth response 1)
- LOC112694756 (uncharaterized LOC112694756)
- UBA52 (ubiquitin A-52 residue ribosomal protein fusion product 1)
- RPS20 (ribosomal protein S20)
- RPL21 (ribosomal protein L21)
- RPLP0 (ribosomal protein lateral stalk subunit P0)
- RPL8 (ribosomal protein L8)
- TAPBP (TAP binding protein)
- DEK (DEK proto-oncogene)
- RPS11 (ribosomal protein S11)
- S100A9 (S100 calcium binding protein A9)
- EEF1D (eukaryotic translation elongation factor 1 delta)
- PRELID2 (PRELI domain containing 2)
- POTEF (POTE ankyrin domain family member F)
- IFIT3 (interferon induced protein with tetratricopeptide repeats 3)
- HMGB1 (high mobility group box 1)
- PSMA7 (proteasome 20S subunit alpha 7)
- ARL6IP1 (ARL6 interacting reticulophagy regulator 1)
- RPS16 (ribosomal protein S16)
- ANKRD12 (ankyrin repeat domain 12)
- CENPF (centromere protein F)
- ATP5F1E (ATP synthase F1 subunit epsilon)
- RPL30 (ribosomal protein L30)
- RPL11 (ribosomal protein L11)
- RPL37 (ribosomal protein L37)
- SERPINA3 (serpin family A member 3)
- RPL15 (ribosomal protein L15)
- VAPA (VAMP associated protein A)
- HSP90AA1 (heat shock protein 90 alpha family class A member 1)
- IFI44 (interferon induced protein 44)
- PDIA3 (protein disulfide isomerase family A member 3)
- PGK1 (phosphoglycerate kinase 1)
- STAT1 (signal transducer and activator of transcription 1)
- RPL37A (ribosomal protein L37a)
- EIF1 (eukaryotic translation initiation factor 1)
- IFITM3 (interferon induced transmembrane protein 3)
- IFI6 (interferon alpha inducible protein 6)
